Organism: Homo sapiens
Source: Harmonizome dataset CM4AI KOLF21J CRISPRi Gene Perturbation Atlas
Set type: gene perturbation
Association: gene-gene perturbation associations by differential expression of gene A following perturbation of gene B
Measurement: gene expression by RNA-seq

Increased expression (385):
ZBED8, CXCL17, REM2, DEPTOR, ST8SIA5, HNMT, VENTX, IL15, FUT3, SLC7A14, IGSF5, PAN2, DPP4, NOXA1, SLC25A48, CSRP1, DPYD, P2RX4, KCNH1, GARIN1B, H2AC16, C1orf94, B3GALT4, VSTM2B, WNT2B,
GRIK3, FAM78B, MPZL3, DMPK, SGMS2, ECRG4, TTPAL, ITPRID1, BOLA2B, ATG9B, RASA4B, TBX19, GNLY, EGFL6, MITF, RAI2, IMPA1, HMGCLL1, C19orf73, ENPP4, AGTR1, PIGW, METRNL, NECAB3, FGF21,
SLC5A8, TP73, ELF4, LRRTM1, IGFL4, IGFL3, MEI4, PHKG1, CCDC62, FSCN3, TNS1, RGPD8, GLIS1, NOC4L, AOX1, DPPA5, DPPA3, COL15A1, BRICD5, IL6R, RHD, SLC37A4, DIO2, BMP1, WDR5B,
NSG2, SLC25A20, NME9, NME8, FAM131B, OSBPL7, RNF43, SYCP3, CHL1, SMIM10L2B, CD300A, TCL1A, EML5, NPY5R, CCDC85A, CXCL1, ADAMTSL1, MFSD6, TBX22, SLC67A1, FAM241A, H1-1, SELP, NFIX, ACAP3,
STAT4, YPEL4, GPX2, GORAB, ALX1, ALX3, VGLL3, MYH2, RHCG, GSG1L, APOBEC3F, LINS1, CRYZL2P-SEC16B, GUCY1A1, LOC107985101, SAXO4, SMIM45, TMEM238L, H3C14, H3C4, H4C6, GCNA, TMEM272, CFAP299, H2BC14,
DNAI3, NALF2, ODAD4, RTL9, ACTMAP, TMPRSS4, TMPRSS9, NBPF10, PDE1C, SYVN1, DTX1, CCDC92, HLA-DRA, GLYCTK, PRRG4, BRD10, WDR31, IL15RA, CAPN11, RBM34, HINT3, NKX3-1, LBHD1, KRTDAP, BMI1,
A2M, C1QL2, ARMC5, ZNF449, PCP4L1, ADORA2A, UBE2QL1, SLC22A1, C4orf50, ZNF350, FAM133A, PMP22, MCMDC2, PACSIN3, ABHD11, MON1A, GLIPR1L1, CNOT2, SMPDL3A, SYTL3, PLEKHN1, SPATA45, LPAR6, RUMY3, C3orf49,
FAM209A, IFIH1, SNX31, CDH18, SNX32, LMF2, TNFRSF25, JPH2, FRS3, SYTL4, SFRP4, KCNH4, KCNH5, EMILIN3, TSKS, SLC45A1, TRPM2, PPP1R14C, PCDH17, PCDH19, OR2F1, CDH12, PTRH1, OR56A1, MAP3K19,
NODAL, ZFAND2B, ZNF541, MTFR2, CST6, EFCAB3, EFCAB5, CLRN1, LYG1, KLRB1, PAMR1, CLIC5, PLA2G4A, MEGF10-DT, HYLS1, TFAP2A, TMEM109, IL20RA, LRRC45, NAIF1, VIL1, SCX, ERICH6B, TLL1, LAYN,
AGBL4, HGSNAT, NR4A2, ARID5A, ALDH8A1, LHX1, PAQR9, MSMP, MARK4, MIXL1, KCTD12, EEF1A2, RUMY1, TMEM132C, NWD1, LRRC27, DDIT3, RIIAD1, SMPD2, STK36, STK31, PLAC8L1, PCSK4, GPRC6A, MRGPRF,
ARHGEF25, GPR150, HIGD1B, RDH16, GPRASP1, GDPD3, LTB4R, WNT5B, GPR171, MORN1, MXRA8, GATM, AHSG, ADAM29, ADRA1A, ARHGEF37, KLK9, FOXO6, CYP27A1, SELENBP1, ZFP36, NFKBID, FERMT3, GPRASP2, CLEC2L,
TPTE2, CTDSP1, GLB1L, STRA6, ALDH1L1, HDHD3, DPY19L2, LCMT1, MTF1, RND2, UBL7, DTX4, DOK4, CA12, LRFN2, HMOX1, PIPOX, SNRNP35, HADH, GABPB1, COQ8A, H2AC8, ADGRG6, SLC25A17, LAMB1,
GNPTAB, COL5A1, TM9SF2, PPP3CA, DSE, ZDHHC11, EPM2A, COMMD1, GSK3B, RAB1B, FAXDC2, IKBIP, ZNF814, ETV1, DDX10, SUGP2, DNM1L, VRK1, ELK4, RAP1GAP2, LARGE1, APMAP, PRDM5, SACK1B, TMEM120B,
COA5, ZNF568, POLA2, MAPK6, MAGI3, SNX33, MYH15, CFAP144, MAPT, SAXO1, LHCGR, NRG2, CRELD1, PHEX, TTC7B, DMXL1, ACTR5, KMT5C, BCLAF3, LNPEP, DNAH6, LTBP4, PET117, GRPR, NKAIN4,
THRB, TINF2, ANKRD42, PPOX, LDOC1, FKBP7, SDHAF1, RPP25L, SMG8, EDEM1, VPS13B, DIP2B, SETDB2, TAF9, ZNF385D, DENND4C, LIMK2, MCTS1, LRRC1, NUMA1, TGS1, DIPK1A, MB21D2, IFT20, PCBD1,
PMEPA1, CINP, KMT2E, ZDHHC20, SPATS1, GRAMD1C, FRRS1, NPIPA1, SLC25A1, GYS1

Decreased expression (175):
FYRD1, CEP131, RABGGTB, SERPINI1, EIF2B5, PHLDA1, DPM1, TPP1, SEL1L, IFT140, KNSTRN, MCRIP1, LZTS2, LHFPL1, TRAPPC12, GTF2E1, NGDN, VPS45, AZI2, AMMECR1L, FAAH2, BOLA1, GMPPA, RXRB, DGKA,
TRAPPC2B, NCAM1, FN3K, NFASC, ATP6V1C2, KLHL29, TBL3, GALE, RBP7, WDR53, SMG9, MICA, DNAH3, TMC4, IRAK4, FIGNL1, TGFBR3, SENP8, CDC42BPG, ZNF439, LRFN3, IL17RB, ZNF579, STX1A, ABHD16A,
PZP, CSGALNACT2, GNPTG, TMEM140, NEURL4, RLN2, SERPINF1, RPUSD1, TDRD5, SLC5A10, MRAP2, TRMT6, LIMCH1, C6orf47, ATP10D, RAB40C, DNAI4, GSDME, TNXB, NR2C2AP, TBC1D17, CHST15, SLC52A3, SCRN3, CTC1,
RBM23, DHX16, EEF1AKMT1, SPACA6, ANKRD35, TP53I11, NAP1L2, LASP1NB, BEND6, TMEM53, TSPAN17, SUN2, JMJD8, TBC1D25, EFNB1, MGAT5B, TFIP11, LPL, SRFBP1, IMPACT, SFMBT1, TSPYL1, NUP37, SEC24A, B3GNT2,
SLC66A3, HNRNPA3, CLDN4, MEN1, MOGS, SELENOP, FKBP15, MFSD11, FBXL6, SEMA4B, RCC1, ZIC2, FAM228B, CCNG2, SLC35F2, IDH3G, ESPL1, RBM28, UNC50, BLTP2, SPECC1, GFOD1, TPCN1, PABIR3, CYB5D2,
GNG2, MAFB, P4HTM, TRMT5, PFKM, DPM3, HDHD5, CYTH3, MNS1, DNAJC5, KAT8, CTNNA2, HPF1, MRTO4, MAPK1IP1L, TMEM41B, TMEM258, FANCM, CPSF6, FLVCR2, PHKA2, ANKRD52, SLC67A2, ZBTB18, INA,
SRRD, SPDYE3, SYT13, SH3BP2, MVB12A, KLHL27, DAPK1, CTNNB1, LSM5, PCNX4, ORC2, SLC39A10, CBFB, FAM133B, SMC5, BBLN, ITGAE, SPPL2A, USP15, ARSK, COPS4, PCDH18, PNPLA3, LRIG3, VPS36

Gene set: SGCB
sarcoglycan, beta (43kDa dystrophin-associated glycoprotein). This gene encodes a member of the sarcoglycan family. Sarcoglycans are transmembrane components in the dystrophin-glycoprotein complex which help stabilize the muscle fiber membranes and link the muscle cytoskeleton to the extracellular matrix. Mutations in this gene have been associated with limb-girdle muscular dystrophy.[provided by RefSeq, Oct 2008] (NCBI Entrez Gene Database, 6443)
